Organism: Homo sapiens
Source: Harmonizome dataset Tahoe Therapeutics Tahoe 100M Perturbation Atlas
Set type: drug perturbation
Association: gene-drug perturbation associations by differential expression of gene following drug perturbation
Measurement: gene expression by RNA-seq

Increased expression (100):
- HDAC9 (histone deacetylase 9)
- HSP90AB1 (heat shock protein 90 alpha family class B member 1)
- VCAN (versican)
- LDHA (lactate dehydrogenase A)
- HIVEP2 (HIVEP zinc finger 2)
- FTH1 (ferritin heavy chain 1)
- RPS12 (ribosomal protein S12)
- HSP90AA1 (heat shock protein 90 alpha family class A member 1)
- PLOD2 (procollagen-lysine,2-oxoglutarate 5-dioxygenase 2)
- MT2A (metallothionein 2A)
- STC1 (stanniocalcin 1)
- ITGA2 (integrin subunit alpha 2)
- GBE1 (1,4-alpha-glucan branching enzyme 1)
- ENO1 (enolase 1)
- HMGA2 (high mobility group AT-hook 2)
- TRIO (trio Rho guanine nucleotide exchange factor)
- GLIS3 (GLIS family zinc finger 3)
- NAV2 (neuron navigator 2)
- EEF2 (eukaryotic translation elongation factor 2)
- SPARC (secreted protein acidic and cysteine rich)
- MAGI2 (membrane associated guanylate kinase, WW and PDZ domain containing 2)
- ZSWIM6 (zinc finger SWIM-type containing 6)
- PHLDA1 (pleckstrin homology like domain family A member 1)
- SOX9 (SRY-box transcription factor 9)
- RUNX1 (RUNX family transcription factor 1)
- COL6A3 (collagen type VI alpha 3 chain)
- CD44 (CD44 molecule (IN blood group))
- SQSTM1 (sequestosome 1)
- RPS2 (ribosomal protein S2)
- TENT5A (terminal nucleotidyltransferase 5A)
- APLP2 (amyloid beta precursor like protein 2)
- ZMIZ1 (zinc finger MIZ-type containing 1)
- ZBTB38 (zinc finger and BTB domain containing 38)
- IMMP2L (inner mitochondrial membrane peptidase subunit 2)
- INTS6 (integrator complex subunit 6)
- SPTBN1 (spectrin beta, non-erythrocytic 1)
- LAMC1 (laminin subunit gamma 1)
- ASPH (aspartate beta-hydroxylase)
- HLA-E (major histocompatibility complex, class I, E)
- ETS1 (ETS proto-oncogene 1, transcription factor)
- BNIP3 (BCL2 interacting protein 3)
- VEGFA (vascular endothelial growth factor A)
- RFX3 (regulatory factor X3)
- EEF1A1 (eukaryotic translation elongation factor 1 alpha 1)
- SYNJ2 (synaptojanin 2)
- TNFAIP3 (TNF alpha induced protein 3)
- PRELID2 (PRELI domain containing 2)
- B2M (beta-2-microglobulin)
- RPS3 (ribosomal protein S3)
- LOC102724023 (glutamine amidotransferase class 1 domain containing 3B)
- MBNL1 (muscleblind like splicing regulator 1)
- PPFIBP1 (PPFIB scaffold protein 1)
- STAT1 (signal transducer and activator of transcription 1)
- IL1RAPL1 (interleukin 1 receptor accessory protein like 1)
- MYO10 (myosin X)
- VMP1 (vacuole membrane protein 1)
- BACE2 (beta-secretase 2)
- RBFOX1 (RNA binding fox-1 homolog 1)
- TIPARP (TCDD inducible poly(ADP-ribose) polymerase)
- IRAK2 (interleukin 1 receptor associated kinase 2)
- ITGA3 (integrin subunit alpha 3)
- SERPINE1 (serpin family E member 1)
- RPS17 (ribosomal protein S17)
- PPP1R15A (protein phosphatase 1 regulatory subunit 15A)
- JMJD1C (jumonji domain containing 1C)
- MACF1 (microtubule actin crosslinking factor 1)
- SIPA1L1 (signal induced proliferation associated 1 like 1)
- WEE1 (WEE1 G2 checkpoint kinase)
- IQCJ-SCHIP1 (IQCJ-SCHIP1 readthrough)
- EGR1 (early growth response 1)
- ARIH1 (ariadne RBR E3 ubiquitin protein ligase 1)
- SMAD3 (SMAD family member 3)
- EIF4G2 (eukaryotic translation initiation factor 4 gamma 2)
- NEDD4L (NEDD4 like E3 ubiquitin protein ligase)
- RPS7 (ribosomal protein S7)
- NR3C1 (nuclear receptor subfamily 3 group C member 1)
- NFATC2 (nuclear factor of activated T cells 2)
- TPM3 (tropomyosin 3)
- ZNF608 (zinc finger protein 608)
- BRD2 (bromodomain containing 2)
- FBXL7 (F-box and leucine rich repeat protein 7)
- ANO6 (anoctamin 6)
- FMNL2 (formin like 2)
- TLE4 (TLE family member 4, transcriptional corepressor)
- GRIN2A (glutamate ionotropic receptor NMDA type subunit 2A)
- FLNA (filamin A)
- ANGPTL4 (angiopoietin like 4)
- RPS6KA3 (ribosomal protein S6 kinase A3)
- MMP2 (matrix metallopeptidase 2)
- BIRC3 (baculoviral IAP repeat containing 3)
- GFPT2 (glutamine--fructose-6-phosphate transaminase 2)
- SEPTIN9 (septin 9)
- SVIL (supervillin)
- EFNA5 (ephrin A5)
- PDIA3 (protein disulfide isomerase family A member 3)
- AGAP1 (ArfGAP with GTPase domain, ankyrin repeat and PH domain 1)
- BNIP3L (BCL2 interacting protein 3 like)
- CD59 (CD59 molecule (CD59 blood group))
- RBMS3 (RNA binding motif single stranded interacting protein 3)
- IGFN1 (immunoglobulin like and fibronectin type III domain containing 1)

Decreased expression (100):
GAPDH, HSPA5, FN1, IER3, NAMPT, IGFBP3, HLA-B, MARCKS, PTMA, RPL35A, ACTG1, TPT1, ZMYND8, FRMD4A, HSP90B1, SCD, TMSB10, P4HA2, UBC, EIF1, AHNAK, SLC38A2, COL1A1, PGK1, RBM39,
KDM3A, CANX, RTN4, VCL, SOD2, ELL2, TPM4, RRBP1, WSB1, PHLDB2, RPS6, BTG1, ARPC2, DEK, SBF2, PABPC1, GNAS, UGCG, PNRC1, ITGB1, HIF1A, EXT1, ACSL4, TMSB4X, MAP4,
CTSD, FBXO32, TXNRD1, TUBB, RAI14, CD63, NPEPPS, DDX17, RPS24, TMEM263, RPL34, KLHL24, MARCHF6, RPS23, RPL38, ABCA1, RPS19, GOLGA4, TCEAL4, WTAP, TAX1BP1, PJA2, CUL4B, KLHL5, CD2AP,
PALLD, FBXO11, QKI, RSF1, PIK3C2A, RPS11, POLR2A, TMEM41B, DLG1, CADM1, OPTN, RPS21, HDLBP, ARFGAP3, HNRNPK, AKT3, LMAN1, SLC38A1, TMEM123, CTSB, MAP3K2, SEC31A, AFF4, ARF4, CALD1

Set: Everolimus_SNU-423
Everolimus perturbation in SNU-423 cell line (Tahoe Therapeutics)
